Gene list: Alveolar A20 Blm Exposure GSE117649 1
Species: Mus musculus
Database: Enrichr library RNAseq Automatic GEO Signatures Mouse
Study: GSE117649
Set type: genes differentially expressed between conditions of a GEO RNA-seq study

Up-regulated or higher (250):
Abhd15, Acaa1b, Acvr1b, Adam22, Adamtsl4, Adarb1, Ahctf1, Ahnak, Aldh18a1, Aldh3a1, Amigo1, Ap3d1, Arhgap26, Arid1a, Arl13b, Atxn1, Bach1, Banp, Baz1a, Bcorl1, Bmx, Btnl4, Btnl5-ps, Btnl6, Btnl7-ps,
C2cd5, Camsap2, Cbr2, Ccdc6, Ccdc93, Cct4, Cd1d1, Cd74, Cdc25b, Cdc42bpg, Cdk6, Cds2, Cebpd, Cebpg, Cep120, Cep170, Cep350, Chil4, Chp2, Chsy1, Chtf8, Cidec, Cish, Cnot3, Coro6,
Cpne5, Cramp1, Crkl, Ctdsp2, Cyp2ab1, Cyp4b1, Cytip, D430019H16Rik, D630039A03Rik, Dcaf1, Dcaf12, Dcun1d4, Dgat2, Dmbt1, Dock5, Dst, Dusp18, Eeig2, Eif4ebp2, Enkur, Enpp4, Etaa1, Fabp1, Fam117b, Fam131b,
Fasl, Fgf11, Filip1l, Fkbp4, Fkbp5, Fndc3a, Foxk1, Foxn3, Fpr1, Gab2, Gal, Gid4, Gm13835, GM42641, Golph3l, Gp2, Heatr9, Herpud1, Hjurp, Hs3st3b1, Hspa8, Hsph1, Icmt, Idi1-ps1, Iffo2,
Igflr1, Il12rb2, Il6ra, Impdh2, Ints8, Ipo7, Iqce, Irf2bp1, Irs2, Itga1, Jade2, Jmy, Kbtbd8, Kcna3, Kcnh4, Klf11, Klf13, Klhl28, Klrc1, Klrc2, Klrk1, Krt79, L1cam, Lcor, Lmo4,
Lonrf1, Lpin1, Lztr1, Macrod1, Map3k2, Map3k3, Mapk14, Mex3c, Mib1, Mib2, Mogs, Mroh2a, Msln, Mtf1, Mycbp2, Nanos1, Ndrg3, Niban1, Nufip2, Nup205, Parp16, Pdlim1, Per2, Phgdh, Phlpp2,
Pim2, Pla2g4c, Plcb3, Plekhf2, Plekhg3, Plk-ps1, Pnpla6, Ppp1r15b, Ppp2r2c, Prdm10, Prdm2, Pkd1, Prr18, Qsox1, Rab44, Rassf5, Rbm14, Rbm15b, Rc3h1, Rfx2, Rgmb, Rmc1, Rnasel, Rock2, Runx2,
Rxrb, Scrib, Sec14l2, Sec14l3, Sema6d, Setd1b, Slc37a3, Slc41a1, Slc4a2, Slc5a3, Slc6a4, Slc7a5, Slf2, Smpdl3b, Snrk, Socs7, Sos1, Spef1, Stk17b, Stk35, Stk40, Strn4, Sun1, Syne2, Syne3,
Syp, Syt3, Sytl2, Taf4, Tbc1d14, Tent4b, Thap11, Thap2, Thbs3, Tle1, Tnks2, Tob2, Togaram1, Tppp, Tppp3, Trgc2, Trgv2, Trim65, Tsc22d2, Ttll3, Tub, Txlna, Txnip, Usp31, Vgll4,
Vps13d, Wdfy2, Wdr82, Wdr90, Wee1, Wrnip1, Xpot, Zbtb32, Zbtb34, Zbtb44, Zcchc14, Zfp319, Zfp36l2, Zfp451, Zfp574, Zfp597, Zfp608, Zfp658, Zfp664, Zfp715, Zfp809, Zfp84, Zfp871, Zfp961, Zxda

Down-regulated or lower (250):
Stra6l, Gadd45g, Slc6a8, Cd5l, Lpcat2, Prnp, Lhfpl2, Pet100, Ccdc122, Syngr1, Rgs10, Elovl7, Cxcl16, Myo10, Atp5me, Scn1b, St6galnac4, Fndc10, Wfs1, Ctsz, Clec12a, Tspoap1, Smyd2, Nkain1, Ccl9,
Cacna1d, Tceal9, Slc2a1, Eps8l2, Ctsl, Aldh1b1, Mcf2l, B3galnt1, Eef1a2, B4galt6, Uchl1, Rab7b, Cd300ld3, AI661453, Scart1, Plekho1, Bcl2l1, Htr2b, Pdgfa, Nol3, C3ar1, Slc37a2, Procr, Fkbp11, Slc36a2,
Ass1, Rassf8, Gm16574, Alas1, Blnk, Rnf128, Gas6, C1qb, Tspan3, Tnip3, Kcnn4, Tpm1, Rtl8a, Mfge8, Raet1e, Xylt2, Atp1a3, P2rx4, Plau, Lat2, Slc7a8, Cops9, Mmp12, Cebpzos, Fgd2, Msr1,
Glrx, Entpd4b, Lrpap1, Rhoj, Zdhhc14, Matk, Olfml3, Slc44a1, Cyp3a13, Fam20c, Cd300lb, Krt7, Itgb6, Adam8, Atp1b1, Dera, Pcdh7, Ptgr1, Nqo1, Eya4, Kcnk1, Spp1, Pdpn, Slc27a6, Esd,
Adamtsl5, Map7, Trpc4, Mafb, Mal, Clmp, Haghl, Apobec1, Micos10, Chst1, Palld, Pmp22, Cstb, Tmem256, Il20rb, Fabp5, Dlg3, Rpl38, Prss46, Cdcp1, Npy, Cd72, Lgals3, Papss2, Apoe,
Cdk18, Slamf7, Itgam, Gpc1, Cd24a, Fez2, Ckb, Gtf2h5, Rbm3, Lacc1, Pkp2, Fabp7, Tmeff1, Ston2, Mmp13, Cd63, Mrpl27, Tenm4, Spsb4, Clec5a, St14, Rai14, Slc6a14, Atox1, Dcstamp,
Tmem37, Tubb2a, Ly86, Baiap2, Gm5421, Atg9b, Atf3, Plk3, Gstm2, Wfdc17, Slc22a4, Krt18, Tmem86a, Lgmn, Phyhd1, Anpep, Mast4, Cd109, Marcks, Cmklr1, Krt83, Fus, Tspan8, Mrpl54, Efr3b,
Nr1d1, Tacstd2, Cldn1, Akr1b8, Dhrs9, Lrrc27, Pla2g7, Chst11, Plekhn1, C1qa, Gask1b, Acot6, Hspb7, Fabp3, Cldn23, Pgam1, Prxl2b, Mettl27, Upf3b, Pycard, Tab1, Cd36, Dab2ip, Igf2bp2, Ddr1,
Nmnat3, Atp5mk, Cd59a, C1qc, Sel1l3, Slc26a4, GM10718, Marco, Gm45062, Bcap31, Vcl, Tpcn2, F3, Epha2, Lrrc25, Mpdu1, Ckap4, Adss1, Sdc1, S100a4, Tpcn1, Rhob, Ifi27l2a, Ctsb, Ndufa1,
Hapln3, Bola2, Il17rb, Pdlim4, Dsp, Sphk1, Cldn4, Cd52, Abi3, Col24a1, Perm1, Nags, Hp, Gngt2, Cd300ld, Creb3l1, Hmgn3, Steap3, Tinagl1, Rab30, Srxn1, Rnf150, Eno2, Il4i1
